CRCGN014_HEPG2_24H:D09
Homo sapiens, Harmonizome dataset Carcinogenome Chemical Perturbation Carcinogenicity Signatures

4,4'-methylene-bis(2-methyl?aniline) 40.0 um perturbation at 24 h in HEPG2 (Carcinogenome)

Set type: small molecule perturbation
Association: gene-small molecule perturbation associations by differential expression of gene following small molecule perturbation
Measurement: gene expression by L1000 assay

Increased expression (31):
- IKBKE (inhibitor of nuclear factor kappa B kinase subunit epsilon)
- ANO1 (anoctamin 1)
- STIMATE (STIM activating enhancer)
- HERC6 (HECT and RLD domain containing E3 ubiquitin protein ligase family member 6)
- GFOD1 (Gfo/Idh/MocA-like oxidoreductase domain containing 1)
- MOK (MOK protein kinase)
- NOSIP (nitric oxide synthase interacting protein)
- MAP7 (microtubule associated protein 7)
- CDC45 (cell division cycle 45)
- SMIM40 (small integral membrane protein 40)
- NUDT9 (nudix hydrolase 9)
- GPER1 (G protein-coupled estrogen receptor 1)
- PRKCH (protein kinase C eta)
- MCM3 (minichromosome maintenance complex component 3)
- SIRT3 (sirtuin 3)
- DCUN1D4 (defective in cullin neddylation 1 domain containing 4)
- CNPY3 (canopy FGF signaling regulator 3)
- CEP57 (centrosomal protein 57)
- EPHA3 (EPH receptor A3)
- COPS7A (COP9 signalosome subunit 7A)
- DIPK1A (divergent protein kinase domain 1A)
- LRRC37A3 (leucine rich repeat containing 37 member A3)
- IKZF1 (IKAROS family zinc finger 1)
- F7 (coagulation factor VII)
- FADD (Fas associated via death domain)
- OAS2 (2'-5'-oligoadenylate synthetase 2)
- RUNDC3B (RUN domain containing 3B)
- SLC10A1 (solute carrier family 10 member 1)
- CHMP6 (charged multivesicular body protein 6)
- PDE3B (phosphodiesterase 3B)
- NSDHL (NAD(P) dependent 3-beta-hydroxysteroid dehydrogenase NSDHL)

Decreased expression (27):
PCNA, KDM3A, IARS2, ITFG1, TARBP1, ADI1, SLC5A6, RFC2, TLCD3A, MAPK13, CCNB2, PKIG, SPAG4, HMG20B, OXA1L, PLEKHJ1, RRP12, EGF, HTRA1, MTFR1, DNMT1, NIF3L1, NXT1, NRIP1, RBM15B,
PPA2, MAP2K5
